CRCGN015_MCF10A_48H:P22
Homo sapiens, Harmonizome dataset Carcinogenome Chemical Perturbation Carcinogenicity Signatures

dibenzo[a,h]pyrene 100.48 um perturbation at 48 h in MCF10A (Carcinogenome)

Set type: small molecule perturbation
Association: gene-small molecule perturbation associations by differential expression of gene following small molecule perturbation
Measurement: gene expression by L1000 assay

Increased expression (79):
TIPARP, FPGS, WASF3, DHX29, ADGRE5, DAPP1, WASHC5, KCTD5, WIF1, HERC6, TBX21, CDK9, MYD88, PSMB10, INPP1, IER3, SKIC2, GNA15, FBXL6, VPS37B, SHFL, CDPF1, UBE2Q1, USP6NL, TP53I3,
TMEM40, KHDC4, TCIRG1, NUP133, SLC16A2, SLC35C1, SARAF, PRKCD, TMBIM1, NR3C1, POLD4, TH, SACM1L, PRR13, GOLGB1, ZNF710, FBXL12, TMEM53, IRAK1, GOLGA8N, DDRGK1, ZFP36, SPI1, GRINA, CENPT,
RFTN1, INTS3, GTF3C1, VPS4B, NIT1, VPREB1, ITGB2, DDB2, PLXNB2, ZBED2, ARHGEF10L, VAV1, IL1B, HOPX, ATG2A, ARHGAP29, CNDP2, TRABD, MX1, SHARPIN, H2BC21, MADD, CNNM4, UBA7, SIRT7,
MAB21L4, ECHDC3, TNFSF9, SERPINB2

Decreased expression (90):
- DCK (deoxycytidine kinase)
- PSMD10 (proteasome 26S subunit, non-ATPase 10)
- CCNB1 (cyclin B1)
- DDX10 (DEAD-box helicase 10)
- CCNB2 (cyclin B2)
- MELK (maternal embryonic leucine zipper kinase)
- MAD2L1 (mitotic arrest deficient 2 like 1)
- STMN1 (stathmin 1)
- CDKN3 (cyclin dependent kinase inhibitor 3)
- CCNA2 (cyclin A2)
- CENPU (centromere protein U)
- PTTG1 (PTTG1 regulator of sister chromatid separation, securin)
- ANXA3 (annexin A3)
- TOP2A (DNA topoisomerase II alpha)
- PBK (PDZ binding kinase)
- HPRT1 (hypoxanthine phosphoribosyltransferase 1)
- UBE2C (ubiquitin conjugating enzyme E2 C)
- PKIG (cAMP-dependent protein kinase inhibitor gamma)
- CKS2 (CDC28 protein kinase regulatory subunit 2)
- CDC20 (cell division cycle 20)
- EZH2 (enhancer of zeste 2 polycomb repressive complex 2 subunit)
- HSD17B8 (hydroxysteroid 17-beta dehydrogenase 8)
- COG2 (component of oligomeric golgi complex 2)
- LYRM4 (LYR motif containing 4)
- VRK1 (VRK serine/threonine kinase 1)
- PCNA (proliferating cell nuclear antigen)
- RACGAP1 (Rac GTPase activating protein 1)
- TTK (TTK protein kinase)
- GINS2 (GINS complex subunit 2)
- DBF4 (DBF4-CDC7 kinase regulatory subunit)
- CDK1 (cyclin dependent kinase 1)
- MCM6 (minichromosome maintenance complex component 6)
- SEH1L (SEH1 like nucleoporin)
- TACC3 (transforming acidic coiled-coil containing protein 3)
- UBE2S (ubiquitin conjugating enzyme E2 S)
- ATP1B1 (ATPase Na+/K+ transporting subunit beta 1)
- COL4A2 (collagen type IV alpha 2 chain)
- NUP37 (nucleoporin 37)
- FN1 (fibronectin 1)
- TSR2 (TSR2 ribosome maturation factor)
- BLMH (bleomycin hydrolase)
- MRPL48 (mitochondrial ribosomal protein L48)
- DLGAP5 (DLG associated protein 5)
- H2AZ1 (H2A.Z variant histone 1)
- HMGB2 (high mobility group box 2)
- CREG1 (cellular repressor of E1A stimulated genes 1)
- KPNA2 (karyopherin subunit alpha 2)
- METTL18 (methyltransferase 18, RPL3 N3(tau)-histidine)
- DHPS (deoxyhypusine synthase)
- EPB41L2 (erythrocyte membrane protein band 4.1 like 2)
- MRPL42 (mitochondrial ribosomal protein L42)
- CLIC4 (CLIC family member 4)
- PCCB (propionyl-CoA carboxylase subunit beta)
- ASF1A (anti-silencing function 1A histone chaperone)
- PAAF1 (proteasomal ATPase associated factor 1)
- DTL (denticleless E3 ubiquitin protein ligase adapter)
- UGT8 (UDP glycosyltransferase 8)
- TAF9 (TATA-box binding protein associated factor 9)
- ECI2 (enoyl-CoA delta isomerase 2)
- MRPS7 (mitochondrial ribosomal protein S7)
- TRH (thyrotropin releasing hormone)
- ANAPC15 (anaphase promoting complex subunit 15)
- NPM3 (nucleophosmin/nucleoplasmin 3)
- TPX2 (TPX2 microtubule nucleation factor)
- NUSAP1 (nucleolar and spindle associated protein 1)
- EXOSC9 (exosome component 9)
- ASCC3 (activating signal cointegrator 1 complex subunit 3)
- CKAP2 (cytoskeleton associated protein 2)
- ERH (ERH mRNA splicing and mitosis factor)
- SLC25A46 (solute carrier family 25 member 46)
- FBXO5 (F-box protein 5)
- CBR3 (carbonyl reductase 3)
- MED28 (mediator complex subunit 28)
- CALU (calumenin)
- AAAS (aladin WD repeat nucleoporin)
- TIMM9 (translocase of inner mitochondrial membrane 9)
- TXNDC5 (thioredoxin domain containing 5)
- CENPN (centromere protein N)
- BUD23 (BUD23 rRNA methyltransferase and ribosome maturation factor)
- ARF5 (ARF GTPase 5)
- CENPA (centromere protein A)
- PAQR3 (progestin and adipoQ receptor family member 3)
- MRPS2 (mitochondrial ribosomal protein S2)
- HMG20B (high mobility group 20B)
- PELI2 (pellino E3 ubiquitin protein ligase family member 2)
- CMC2 (C-X9-C motif containing 2)
- MTMR2 (myotubularin related protein 2)
- DET1 (DET1 partner of COP1 E3 ubiquitin ligase)
- ALG9 (ALG9 alpha-1,2-mannosyltransferase)
- CAMKMT (calmodulin-lysine N-methyltransferase)
